Gene list: Identify Target Activated Prebcr GSE73562 1
Species: Mus musculus
Database: Enrichr library RNAseq Automatic GEO Signatures Mouse
Study: GSE73562
Set type: genes differentially expressed between conditions of a GEO RNA-seq study

Up-regulated or higher (249):
Vps13b, Ncoa1, Rbm15, Fiz1, Kif5b, Clock, Gadd45gip1, Syne3, Ash1l, Usf3, Rpl13, Sde2, Sfswap, Ago2, Qtrt1, Ptbp1, Zfp236, Ado, Zfp148, Arl5b, Zbtb43, Mex3c, Slfn3, Rfx7, Zfp143,
Txlna, Nrip1, Mbnl3, Gatad2b, Zc3h12c, Ube2i, Rps29, Smcr8, Mief1, Zfp281, Rps19bp1, Rreb1, Cdkn2b, Trak2, Knl1, Ppp1r16b, Klhl11, Son, Haus6, Lnpep, Ago3, Lpp, Cflar, Ncoa2, Pom121,
Ube3a, Nbeal1, Huwe1, Gm26992, Runx1, Rilpl2, Hexim1, Gm26566, Arid2, Lmbrd2, Tlnrd1, Lcor, Nufip2, Pdp2, Plekhm1, Clec2i, Rab30, Cnot1, Med14, Phip, Birc6, Ankrd52, Ino80d, Gfi1, Rc3h1,
Akap9, Fem1c, 2610021A01Rik, Usp6nl, Map3k2, Taok1, Ints15, Atrx, Socs6, Prrc2a, Git1, 1810049J17Rik, Tmem185b, Pip5k1a, Tmem72, Slc38a1, H2aj, Gm9887, Tmem245, Ttbk2, D16Ertd472e, Gm42669, Ubr4, Zfp953, Samd8,
Pelp1, Topors, Sf3a2, Dvl1, Senp5, Rapgef6, Fam110a, G430049J08Rik, Wasf2, Ep300, Rlim, Dcaf1, Mecp2, Tmem39a, Gimap5, Rnf41, Chd2, Srcap, Ino80e, Esr1, Gm21769, Atxn1l, Rnf19a, Piezo1, Zfp871,
Larp4, Med13, Ccser2, Atp13a3, Prr14l, Fam53c, Zfp609, Rps2, HIST1H2AP, Plagl2, Tle3, Rasal2, Kdm6a, Erdr1x, Zfp142, Pcm1, Irf4, Lilrb4a, Dennd5b, Eif4g1, Prrc2c, Asb7, Avl9, Zfp24, Trim16,
Zscan29, Zfp335, Ndst1, Smg1, Foxn3, Brd2, Itpkb, Zfand5, Lcorl, Ccl4, Rbbp6, Tasl, Mis12, Kmt2a, Dido1, Bptf, Cdk12, Ddx3x, Kat6a, Aff4, Cxcr4, Tet2, BC048403, Etv6, Pcbp1,
Mindy2, Apoe, Rpl38, Hipk3, Ncoa3, Ep400, Pax5, Dmxl1, Irs1, Ctdspl2, Slc26a2, Lats1, Inpp4b, Trp53, Ccnt1, Spen, Phykpl, Zfp62, Lair1, Hivep3, Rpl10a, Ccnl1, Tiparp, Med1, Dusp4,
Gm14296, Mcl1, Sfpq, Macf1, Ythdf2, Ccl3, Trip11, Asxl2, Brd10, Gvin-ps6, Proser1, Zfx, Kmt2d, Rc3h2, Bltp1, Ubr1, Cep170, Brwd3, Rpl12, Abl2, Tmem131, Usp31, Spata2, Rnf6, Rbm14,
Zfp738, Tet3, Cbx5, Pcf11, Rnf44, Hipk2, Gan, Foxk1, Pbrm1, Pde12, Rad54l2, Hcfc1, Arid5b, Kdm5c, Tsc22d2, Tmppe, Camsap2, Nipbl, Zfp451, Ptar1, Sacs, Cbl, Atad2b, Tcf20

Down-regulated or lower (250):
Rpsa-ps10, Top3b, Ubxn11, Gm15500, Rras2, Clcf1, Mrpl58, Gm2a, Gadd45b, H2-T22, Stambp, Prdx4, Smarcd2, Rpl22, Ppcdc, Tsen15, Gm10288, Pla2g15, Exo5, Rps17, Commd8, Eif3f, Ghitm, Fgd3, Cilk1,
Eno1, Plxnb2, Csk, Agtrap, Tmub2, Rpl32, Cab39l, Gstp1, Dpysl2, Pnpo, Sf3b2, Rps5, Itgb3bp, Gm15526, Bbs4, Txnip, Wdr90, Mns1, Ift140, Hexd, Glud1, Zfand1, Hddc3, Hexb, Eif3l,
Gm4202, Rps7-ps3, Fundc2, Tmem86a, Gnb4, Rps6-ps4, Irf1, Rpl15-ps3, Nmral1, Gm8203, Itm2b, Plod1, Tmem242, Thoc7, Mnat1, AC109138.1, Mettl9, Nub1, Endou, Rps4x, Atp1b3, Mrpl23-ps1, Ltbp2, Mc1r, Gm15459,
Eif3h, Mettl1, Cd22, Snapin, Clgn, Rpl28-ps1, Ighm, Sri, Rps3a2, Npc2, Akap8l, Pdia6, Rps3, Egfl6, Tmem121b, Rnf13, Glod4, Hs1bp3, Esd, Gm4332, Tmc3, mt-Cytb, Tmt1a, Pnpla6, Washc3,
Acsbg1, Hsdl2, Gm9625, Cebpzos, Fam193b, S100a10, Grn, Rplp0, B3gnt8, Rhbdd3, mt-Co1, Jak1, Napsa, Ndufs2, Sash3, Vpreb1b, Fbxo7, Rps27a-ps3, Ifi27, Hadh, Rpl3, Dnajc9, Ddit4, Siva1, Ncapd2,
Rpl14-ps1, Snx32, Cep20, Vps41, Atp5f1a, Dapp1, Gm6158, Hemk1, Gm16253, Uba7, Chmp1a, Btf3, Acad11, Ccna2, Cbx3-ps6, Tcf25, Gm4987, H2-T23, Amz2, Ptgr1, Anks3, Coro2a, Pink1, Capn2, Cyfip1,
Fam168b, Arl6ip1, Zfyve19, Hectd3, Hint1, Aplp2, Cox7a2l, Ccni, Rps20, Taldo1, Gga2, Kifap3, Rdh12, Hmg20a, Cox4i1, D930048N14Rik, Rac1, Tap1, Gdi2, Syp, Cnp, Gm4366, Ostf1, Camk2d, Rpusd4,
Gpi1, Trappc9, Prkacb, Cdc23, Serinc3, Cd79b, Rps3a1, Serhl, Eif3e, Edc4, Traf3ip3, Sgsm3, Gm10392, Xrcc6, mt-Co3, Gm9385, Siglecg, Cacfd1, Me3, Akap7, Tle6, Ywhab, Atp6v0d1, Hsp90ab1, Dera,
Tpd52, Commd9, Cerkl, H2-Ob, Kcnf1, Rpl24, Rpl3-ps1, Pkm, Carns1, Sema4b, Fundc1, Cbx2, Hsd17b11, Nipsnap1, Smarcb1, Scp2, Anapc2, Anapc5, Ppp1ccb, Micu1, Hspa8, Tnfaip8, Cpne8, Rgs14, Anp32b,
Igll1, Sord, Hp1bp3, Tma7, Stk26, Mndal, Ltk, Galnt12, Pmm2, Mmp11, Gm6368, Selenop, Rfc2, Plxnc1, Hmgb1-ps2, Septin1, Rpl6, Slfn2, Epg5, Lmf2, Eef1a1, Sh2d5, Ifi47, Cd19, Chmp3
